Gene list: CPC010 MCF7 24H-BRD-A68065211-10.0
Species: Homo sapiens
Database: Enrichr library LINCS L1000 Chem Pert
Set type: genes differentially expressed after treatment with a drug or compound
Resource: https://clue.io/

Up-regulated or higher (149):
- AASS (aminoadipate-semialdehyde synthase)
- ABCA2 (ATP binding cassette subfamily A member 2)
- ABCA5 (ATP binding cassette subfamily A member 5)
- ABCA6 (ATP binding cassette subfamily A member 6)
- ACTG1 (actin gamma 1)
- ADAM23 (ADAM metallopeptidase domain 23)
- ADCYAP1 (adenylate cyclase activating polypeptide 1)
- ADH5 (alcohol dehydrogenase 5 (class III), chi polypeptide)
- ADIPOR2 (adiponectin receptor 2)
- ALDOB (aldolase, fructose-bisphosphate B)
- AMT (aminomethyltransferase)
- AMZ2 (archaelysin family metallopeptidase 2)
- ANP32A (acidic nuclear phosphoprotein 32 family member A)
- APEH (acylaminoacyl-peptide hydrolase)
- APOE (apolipoprotein E)
- AQP1 (aquaporin 1 (Colton blood group))
- ARHGEF3 (Rho guanine nucleotide exchange factor 3)
- ASB4 (ankyrin repeat and SOCS box containing 4)
- ASRGL1 (asparaginase and isoaspartyl peptidase 1)
- ATP8B3 (ATPase phospholipid transporting 8B3)
- ATRAID (all-trans retinoic acid induced differentiation factor)
- B9D2 (B9 domain containing 2)
- BAP1 (BRCA1 associated deubiquitinase 1)
- BAX (BCL2 associated X, apoptosis regulator)
- BBS4 (Bardet-Biedl syndrome 4)
- BCAN (brevican)
- BCAT2 (branched chain amino acid transaminase 2)
- BCR (BCR activator of RhoGEF and GTPase)
- BHMT (betaine--homocysteine S-methyltransferase)
- BMP7 (bone morphogenetic protein 7)
- BNC2 (basonuclin zinc finger protein 2)
- BSPRY (B-box and SPRY domain containing)
- BTN3A3 (butyrophilin subfamily 3 member A3)
- C11orf71 (chromosome 11 open reading frame 71)
- CAPG (capping actin protein, gelsolin like)
- CAV2 (caveolin 2)
- CAV3 (caveolin 3)
- CBLL1 (Cbl proto-oncogene like 1)
- CCL25 (C-C motif chemokine ligand 25)
- CCNB1 (cyclin B1)
- CCR3 (C-C motif chemokine receptor 3)
- CCR9 (C-C motif chemokine receptor 9)
- CDC25B (cell division cycle 25B)
- CDHR1 (cadherin related family member 1)
- CDK4 (cyclin dependent kinase 4)
- CEACAM5 (CEA cell adhesion molecule 5)
- CENPI (centromere protein I)
- CEP72 (centrosomal protein 72)
- CEP76 (centrosomal protein 76)
- CFH (complement factor H)
- CHIT1 (chitinase 1)
- CHPF2 (chondroitin polymerizing factor 2)
- CLDN7 (claudin 7)
- CNMD (chondromodulin)
- COBL (cordon-bleu WH2 repeat protein)
- COL1A1 (collagen type I alpha 1 chain)
- COL4A3 (collagen type IV alpha 3 chain)
- CREB1 (cAMP responsive element binding protein 1)
- CSPG5 (chondroitin sulfate proteoglycan 5)
- CT62 (cancer/testis associated 62)
- CTBP1 (C-terminal binding protein 1)
- CYLD (CYLD lysine 63 deubiquitinase)
- DBH (dopamine beta-hydroxylase)
- DDX18 (DEAD-box helicase 18)
- DDX28 (DEAD-box helicase 28)
- DDX31 (DEAD-box helicase 31)
- DHX9 (DExH-box helicase 9)
- DICER1 (dicer 1, ribonuclease III)
- DMAC2L (distal membrane arm assembly component 2 like)
- DPT (dermatopontin)
- DTL (denticleless E3 ubiquitin protein ligase adapter)
- DYNC2LI1 (dynein cytoplasmic 2 light intermediate chain 1)
- ENDOU (endonuclease, poly(U) specific)
- EPOR (erythropoietin receptor)
- ERG (ETS transcription factor ERG)
- ERGIC3 (ERGIC and golgi 3)
- ERLIN1 (ER lipid raft associated 1)
- ETV2 (ETS variant transcription factor 2)
- F13B (coagulation factor XIII B chain)
- FBLN5 (fibulin 5)
- FBXL12 (F-box and leucine rich repeat protein 12)
- FOXC2 (forkhead box C2)
- FOXRED2 (FAD dependent oxidoreductase domain containing 2)
- GALR2 (galanin receptor 2)
- GFI1 (growth factor independent 1 transcriptional repressor)
- GNAZ (G protein subunit alpha z)
- GOLGA2 (golgin A2)
- GUCY1B1 (guanylate cyclase 1 soluble subunit beta 1)
- H3C12 (H3 clustered histone 12)
- HACD3 (3-hydroxyacyl-CoA dehydratase 3)
- HEBP1 (heme binding protein 1)
- HEG1 (heart development protein with EGF like domains 1)
- HFE (homeostatic iron regulator)
- HLF (HLF transcription factor, PAR bZIP family member)
- HLTF (helicase like transcription factor)
- HNF4G (hepatocyte nuclear factor 4 gamma)
- HSBP1 (heat shock factor binding protein 1)
- HSP90B1 (heat shock protein 90 beta family member 1)
- HSPA13 (heat shock protein family A (Hsp70) member 13)
- HSPB1 (heat shock protein family B (small) member 1)
- HSPH1 (heat shock protein family H (Hsp110) member 1)
- ICAM3 (intercellular adhesion molecule 3)
- IFNGR1 (interferon gamma receptor 1)
- IGHM (immunoglobulin heavy constant mu)
- INPP5D (inositol polyphosphate-5-phosphatase D)
- ITGA5 (integrin subunit alpha 5)
- JPT2 (Jupiter microtubule associated homolog 2)
- KCNK7 (potassium two pore domain channel subfamily K member 7)
- KIAA0319 (KIAA0319)
- KLHL21 (kelch like family member 21)
- KLHL26 (kelch like family member 26)
- KNL1 (kinetochore scaffold 1)
- LMO4 (LIM domain only 4)
- LOXL1 (lysyl oxidase like 1)
- LYRM1 (LYR motif containing 1)
- MAIP1 (matrix AAA peptidase interacting protein 1)
- MELK (maternal embryonic leucine zipper kinase)
- MPIG6B (megakaryocyte and platelet inhibitory receptor G6b)
- NEBL (nebulette)
- NIPSNAP1 (nipsnap homolog 1)
- NKAPD1 (NKAP domain containing 1)
- NR0B1 (nuclear receptor subfamily 0 group B member 1)
- NR0B2 (nuclear receptor subfamily 0 group B member 2)
- NREP (neuronal regeneration related protein)
- NRL (neural retina leucine zipper)
- OTULINL (OTU deubiquitinase with linear linkage specificity like)
- PCM1 (pericentriolar material 1)
- PKP3 (plakophilin 3)
- PMM2 (phosphomannomutase 2)
- PSMB5 (proteasome 20S subunit beta 5)
- PSMD2 (proteasome 26S subunit ubiquitin receptor, non-ATPase 2)
- PTK2B (protein tyrosine kinase 2 beta)
- RBMS1 (RNA binding motif single stranded interacting protein 1)
- RFPL2 (ret finger protein like 2)
- RFX1 (regulatory factor X1)
- SH3BP5 (SH3 domain binding protein 5)
- SMC1A (structural maintenance of chromosomes 1A)
- STIMATE (STIM activating enhancer)
- SYNGR3 (synaptogyrin 3)
- TALDO1 (transaldolase 1)
- TANC2 (tetratricopeptide repeat, ankyrin repeat and coiled-coil containing 2)
- TLCD3A (TLC domain containing 3A)
- TMEM258 (transmembrane protein 258)
- TP53 (tumor protein p53)
- UBQLN2 (ubiquilin 2)
- VWA7 (von Willebrand factor A domain containing 7)
- XYLB (xylulokinase)
- ZNF586 (zinc finger protein 586)
- ZNF839 (zinc finger protein 839)

Down-regulated or lower (277):
AASDHPPT, ABCC6, ABCC8, ACOX1, ACTB, ACTR5, ADAM5, ADCY1, ADCY9, ADD3, ADGRA2, ADI1, ADSL, AHCYL2, AKTIP, ALAD, ALDH3B1, ALDH6A1, AMD1, ANAPC5, ANK1, ANKHD1, ANKLE2, ANKRD12, ANKRD2,
ANKRD27, APAF1, APMAP, APPBP2, ARAP2, ARHGAP35, ARHGDIB, ARHGEF40, ARL1, ARL2BP, ARL6IP4, ARMC8, ARSB, ASB1, ASB8, ASMT, ASPH, ASTN1, ATP2A3, ATP5MJ, ATP6V0B, ATP6V0E1, ATP6V1D, ATP8B2, ATP9A,
ATRX, B4GALT7, BABAM2, BAZ2A, BBLN, BCAP29, BCAR3, BCL6, BCLAF1, BEND5, BLK, BTN3A1, C14orf93, C2CD2, CACNG1, CALCRL, CALR, CALU, CANX, CAPN3, CAPN9, CAPNS1, CAPRIN1, CASK, CASP10,
CCDC144A, CCDC33, CCL18, CCR1, CCT8L2, CCZ1, CD24, CD3G, CD47, CD6, CD80, CD84, CD86, CD8B, CDC14A, CDC16, CDH18, CDKL5, CES3, CHD3, CHRNA4, CHRNG, CIC, CLCA2, CLCNKB,
CLEC5A, CLIC4, CLINT1, CLN3, CLPP, CLTC, CLTCL1, CNIH1, CNOT4, CNOT7, COA1, COCH, COL4A6, COL5A1, COPS8, COX7A2, COX7B, COX7C, CPA2, CPSF7, CRB1, CRISP3, CRK, CRYBB1, CTRL,
CTSE, CTTN, CXCL2, CYP2D6, DAXX, DBN1, DBP, DCAKD, DEFB1, DEGS1, DENND1B, DENND3, DIMT1, DNAAF1, DNAJA2, DSP, DUSP3, DUSP7, DYNC1LI2, DYNLL1, EBP, EFHD1, EID1, EIF4G1, ELAVL1,
ELAVL4, ELK4, ELMO1, ENPP1, EPM2A, ERG28, ESRRA, ETAA1, ETF1, FBLN2, FBRS, FBXO11, FERMT2, FEZ2, FGF14, FLAD1, FMO2, FOLH1, FRAT1, FRAT2, FRZB, FUBP1, FXYD3, GABBR1, GABRA5,
GABRG2, GAR1, GAS7, GFI1B, GK, GNB3, GNPAT, GORASP2, GPATCH3, GPD2, GPLD1, GPM6A, GPR161, GRIN1, GRK3, GTF2A1, GUCY1A2, H2AC8, H2BC5, HLA-DRA, HNRNPC, HPCA, HROB, IFFO1, IFT74,
IFT81, IGFALS, IKBKE, IL1R1, KCNK15, KIFBP, KIR2DS5, LAGE3, LBR, LINC01565, LPCAT4, LRRC41, LSR, MAPK9, MAPKBP1, MBTPS1, MEF2C, MIF, MIR9-1HG, MNAT1, MSH6, MYL9, NALF2, NENF, NNT,
NRCAM, NRIP3, NRP1, OPTN, OXCT1, PAFAH1B3, PATJ, PIK3C2B, PIP4K2B, PLS1, PMS2P1, POP4, PPP1R13B, PPP1R14B, PPP2R5B, PSME2, QKI, RAB31, REEP4, RETREG1, RETREG2, RPA3, RPL39L, RPS6KA1, SACK1E,
SATB1, SFI1, SHC1, SPAG7, STAT5B, TDRD3, TFDP1, TIMM17B, TMCO1, TMEM230, TMEM97, TOX4, TPD52L2, TRAPPC6A, TRMT5, UFM1, WASF3, WIPF2, ZC2HC1C, ZNF10, ZNF132, ZNF451, ZNF493, ZNF79, ZNHIT2,
ZNHIT3, ZNHIT6
